# CPC009 HA1E 6H-BRD-K14027855-10.0

Organism: Homo sapiens
Source: Enrichr library LINCS L1000 Chem Pert
Set type: genes differentially expressed after treatment with a drug or compound
Resource: https://clue.io/

Up-regulated or higher (96):
AAK1, AASS, ABCA4, ABCC6, ADGRG1, ADH5, AFF1, ANO10, AP2S1, APOA1, APOC4, APOE, APPL2, ARHGAP19, ARHGAP22, ARHGAP33, ARHGAP35, ARHGEF3, ASRGL1, ATP6V0E1, BIRC2, CASP1, CAV2, CCDC144A, CCKAR,
CCR9, CEP76, CLCNKB, CNPY3, CORO1A, CPD, CRBN, CRY2, CTNNA1, CXCL9, DAP, DCK, DECR2, DNTTIP2, DYNC1LI2, EIF4B, EN1, EPM2A, ERAL1, ERG, ESR1, FBXO9, FLJ42627, GABRA6, GMFB,
GRN, GTF2H3, IFNAR1, IFT122, IL27RA, ITGAV, ITGB3BP, ITGBL1, JPT2, KCNA6, KCNN1, KCNN4, KIF5C, LMO4, MOG, NKAPD1, NPFFR1, NR0B2, OR10J1, P2RY13, PAX4, PKP3, PLCE1, PLS1, PPP2R5D,
PRPF18, PRPF40A, PTK2B, PTN, PYCR3, RHOV, RRAGA, RRP1B, SIRT3, SLC27A3, TAF1D, TAF4, TAFAZZIN, TANK, TCP11L1, TJAP1, TLCD3A, UGT8, USP15, WASHC3, ZC3H7B

Down-regulated or lower (53):
AKIRIN2-AS1, CLEC7A, OXA1L, CD7, PPIG, SPAG7, COIL, BEND5, DDX19A, ZNF862, BAD, GAD2, COG4, ADM, GOLPH3L, FN1, NPAS2, ALDH1A2, ADAMTS7, AKR1A1, CARMIL1, BRF2, LSR, CHIC2, BAHCC1,
ZNF586, TAF6, ADD3, CLN3, AICDA, BABAM2, ANK1, RBM6, ESRRA, ACSBG1, ADA, ARHGAP25, ACO2, CD86, AGXT, MAPKAPK2, EIF4EBP1, CALHM2, GJD2, GNB1, ADAMTS2, COCH, EEF1D, DDX3X, RECK,
EGFR, PSMD9, HIKESHI
